Set: AD-86-OB87_0.1uM
Species: Homo sapiens
Database: Harmonizome dataset NIBR DRUG-seq U2OS MoA Box Gene Expression Profiles
Description: Dose=0.1uM, Tirbanibulin, c-src allosteric inihitor;Tubulin polymerization inhibitors;Antimitotic Drugs;Inhibitors of Signal Transduction Pathways;Src Kinase Inhibitors;allosteric Src inhibitor targeting SRC, TUBG2 (Novartis, 23635314)
Link: https://pubchem.ncbi.nlm.nih.gov/compound/23635314
Set type: drug perturbation
Association: gene-drug perturbation associations by differential expression of gene following drug perturbation
Measurement: gene expression by RNA-seq

Increased expression (208):
MT2A, SSR3, TGM2, TIMP1, ESM1, KRT18, PHLDA2, BCL2A1, UPP1, FRMD6, IL1A, KRTAP2-3, EPHA2, NME1, MT1E, HMGA1, IMP4, COTL1, TMBIM6, CLMB, RHOF, NOP16, TPST1, EBNA1BP2, VGF,
CCL3, FOSB, TMSB10, ATP6V0B, MYCT1, HRNR, NEDD4L, PHC2, EXT1, SMAGP, PFDN2, PLEC, FOSL1, PPIF, NLRP3, MAFF, PTRH2, TM4SF1, GLRX, MMP1, CDPF1, TOMM5, IL11, KISS1, MUC2,
PPP1R18, RSL1D1, PDLIM4, UBASH3A, ZNF593, BCL2L1, TOMM22, LETM2, MT1H, SFT2D1, ITPR2, MRPL15, RPS2, SPNS1, CD44, NDUFS4, ARHGAP22, HPCAL1, SNU13, DNMBP, NME1-NME2, OCIAD2, IL24, KRT34, G0S2,
GSTO1, CDC20, MRTO4, MMP3, IRAK1, SCG5, ROBO4, CD274, ETV4, KRT6A, FGF5, LINC02762, CAPN15, PFN1, SLAMF9, TXNL4A, SDC4, CD63, SYTL3, TEAD4, TRAF1, BOP1, SLC25A37, PRDX5, TAGLN,
PLXNA2, SMIM13, IPO4, EFHD2, CSF2, PIM3, TMEM171, PSMD2, SLC20A1, CCL20, FGF1, PXDN, RPS19BP1, MAP2K3, PCID2, MRPS17, NANS, CCT5, MYEOV, PA2G4, CD59, SNRPD3, ITGA3, YRDC, HOOK2,
AGO2, MMP24OS, YKT6, CSRNP1, CAPN2, RFTN1, RABEPK, CDH4, TOMM40, PPP1R15A, DCLK1, MYC, ETV5, NPM3, MCL1, PAK1IP1, DUSP5, TRIB1, CCND1, GPATCH4, OSBP2, YWHAB, AVPI1, COL13A1, CXCL8,
B4GALT2, HSPA8, EEF1AKMT4, PRELID1, LAMA1, NIBAN2, ERCC1, RRP7A, TIMM13, TRAPPC3, ALPL, CAMK2N1, RPL37, TIMM8A, FRG2, MYL12B, MYL12A, PLEK2, ITM2C, POMP, MFSD2B, SEMA4A, SLC25A21, ZYX, UROD,
LPXN, POLR2F, KIFC3, LTBR, AK2, PTX3, VSTM1, NOP2, PNO1, MTSS1, ADRM1, CTPS1, CACNA2D4, DMKN, DOCK4, CCN2, STX3, ATG101, SOWAHC, NTMT1, SERPINB8, TOX4, IL4I1, ZNHIT6, DUSP7,
TIMCC, TRMU, PSMB3, SAA2, SLC3A2, ANTXR2, SEMA7A, RELB

Decreased expression (227):
TUBB, MAGED1, TPM1, CXCL14, LOXL4, PDLIM1, FXYD6-FXYD2, CPA4, TOP2A, DHRS2, CLPTM1L, TMSB4X, LMCD1, BMP4, NREP, PLCXD1, COL1A1, TMEM37, CRYAB, EDN2, HSPB1, PIF1, HAPLN1, SCD, PDXK,
PCLAF, TUBB4B, WNT11, OLFML3, MAP1B, FADS2, MCM6, RRM2, MMP24, MTA3, AP1M2, UBE2C, CSDC2, P4HA2, ARHGEF40, GSTM4, ANXA10, SLC12A7, FOXS1, MAGED4B, ABLIM1, JUND, DDIT4, ALOX5, STMN1,
SERPINB6, MAB21L4, MYL6, ADGRG1, PMEPA1, TNNT2, HSD17B4, SDR39U1, LAMA5, GALNT17, AKIP1, C1orf198, ACKR3, KRT80, MN1, RASSF4, FZD2, NPC2, ERG28, NXN, PHGDH, SMIM29, MDK, PMM1, CIRBP,
PLCD1, TPGS2, SSC4D, KANK2, BEX3, PARP2, CREB3L4, UCP2, TRIM16, RNF187, GSDMD, CALM2, TUBA3C, NDUFS2, SEPTIN3, NAP1L1, PAFAH1B3, KLHDC2, SHOC1, DSN1, MCM7, GABARAP, GNAS, GXYLT2, RBP1,
RAB11FIP4, COL16A1, CENPM, RCCD1, MCM5, SREBF1, PTOV1, ID1, CIC, RIMS3, TUBB2B, NOTCH3, HSPA1A, MCM3, CCDC62, GP6, APOBEC3B, CARHSP1, KPNA2, HHATL, LRRN1, GLIS2, IDH2, TP73, CDCA3,
FAM111A, TCP11L1, CNPY4, TRIM5, EEF1A2, PDK2, CYB5A, GLIPR2, HDGFL2, DDB2, QPRT, SDC2, TCF19, WNT6, ROGDI, LACTB, DYSF, ILDR2, E2F2, SOX4, ENO2, POLA2, TCF25, WFS1, CDKN1B,
ASF1B, LAMTOR4, TMPO, SERPINH1, MFAP2, TNNT1, C19orf81, CAMK4, CBX2, SNRPA, SYNPO, FOLR2, PGM1, EDIL3, CACFD1, ACAA2, GINS2, ARHGEF39, RPS3, ZXDB, SH3D19, TK1, PDPN, RHOBTB3, GSN,
APLP1, RAB43, MTHFD1, ANP32B, MUSK, ALDH3B1, DRD1, FBXO5, C1QTNF2, RTN4R, MAGED2, HDLBP, FSTL1, AURKB, TUBA1B, AMPH, SLC44A2, MXD3, SSBP2, PLEKHG4B, PALLD, DNAJC1, CLDN4, NUCKS1, BCL11B,
PINK1, RMI2, ZBTB5, E2F1, KLC4, SMARCA4, KIF3C, YPEL1, KREMEN2, KCNH2, SDC3, RCAN3, OSBPL10, CDC25C, TUBA4A, NANOS3, CLU, LRIG1, SLC1A4, AHNAK2, IFT22, NME3, ZNF467, SMAD6, JPT1,
DTYMK, RAB40C
